# Animal Acute-On-Chronic Alcoholic Ddc GSE119953 3

Organism: Mus musculus
Source: Enrichr library RNAseq Automatic GEO Signatures Mouse
Set type: genes differentially expressed between conditions of a GEO RNA-seq study

Up-regulated or higher (250):
Rhoq, Gde1, Rgs16, Anxa5, Endod1, Slc23a2, 1700067K01Rik, Mmrn2, Atp1a1, Hexa, Chpf, Atp6v0e, Ngfr, Hapln4, Nhlrc3, Cyp2c29, Rnf170-ps, Gm18635, Slc35h1, Eif4ebp1, Cd81, Cbr3, Mgst3, Alpl, Txnrd1, Ly6d,
Klf6, Serpine1, Arhgef2, Abcc12, Prxl2b, Slc6a9, Raet1d, Idh2, Galnt7, Vldlr, Dhrs7, Psat1, Tmem200b, Cyp2b9, Pla2g12a, Dusp3, Htatip2, Samd4, Nt5e, Cenpv, Ctsd, Ackr3, Rab34, Meig1, Cpeb1,
Stt3b, Prune1, Osbpl3, Atp2b2, Cyp2a5, 5031439G07Rik, Slc22a1, Grin2d, Slc38a10, Fabp4, Tceal9, Cebpe, Adss1, Mfge8, Kcnj2, Anxa7, Sult1c2, Stom, St6galnac4, Atp9a, Cyp2b13, C030005K15Rik, Il10rb, Cd36, Tuba8,
Ugt1a9, Peg3, Lgals1, Vnn1, Col4a1, Cyp2c55, Uap1l1, Rassf3, Rab3d, Il1rn, Wfdc1, Gstm3, Ctsz, Pepd, Hycc1, Tspan17, Vat1, Acot2, Slc26a6, Adgrg2, Cln6, Blvrb, Kdsr, Flot1, Kbtbd11,
Lepr, Mlec, Mapk3, Btnl9, Rhbg, Cyp2a4, Kif16b, Slc3a2, Fkbp9, Maged2, Morc4, Epb41l1, Fabp7, Cbr1, Flot2, Ctsa, Pkm, Ppfibp1, Aldh3b1, Srxn1, Bckdk, Fth1, Trib3, Inhbb, Src,
Colec11, Cyp2a22, Entpd5, Ifnar2, E2f6, Ugp2, D630045J12Rik, Gstm2, Ugt2b35, Selenop, Adamtsl1, Lrat, Trp53i11, Slc16a7, Gsta5, Loxl2, Atp5if1, Ugt1a7c, Marchf9, Nenf, Ephx1, Itm2c, Bri3, Nucb1, Unc5b, Plau,
AC152063.15, Dnase2a, Prss8, Mthfd1l, Gss, Adora1, Minpp1, Fndc5, Mycl, Gpat3, Cnpy3, Acer2, Cyp46a1, Dtx3, Ftl1, Gdf15, Calm3, Map4k4, Gsta1, Laptm4b, Ugdh, Smpdl3a, Sqstm1, Cd151, Tmc6,
Rsph4a, Lyve1, Siae, Pparg, Aldoa, Gsr, Hsd17b13, Neu1, Tkt, Tfrc, Tm6sf2, Nol3, Tgm2, Bsg, Plcxd1, Capns1, Plin4, Gstm4, Ugt1a8, Mvp, Ptges, Psap, Ccdc120, Arpp19, Synj2,
Ndrg1, Aldh1a1, Adam11, P4hb, Cyp2b10, Mogat2, Col4a2, Slc16a5, Gclc, Tnfrsf19, Naga, Abcc4, Ttc3, Tbc1d1, Nudt11, Snx7, Cdc34, Lmna, Acnat2, Gpx4, Armcx3, Clip2, Cd63, Bin1, Sparc,
Myo1c, Slc39a4, Nqo1, Dbndd2, Gstm1, Tmem9, Pogk, Pcsk6, Krt79, Acot6, Slc48a1, Fnip2, Abhd4, Grina, Sars1, Pyroxd2, Itgb5, Ap1s1, Tgfbr2, Ier3, Nebl, Raet1e, Kctd2

Down-regulated or lower (250):
Cyp2c67, Zbtb5, Ces3a, Galt, Camk1d, Nudt7, Acadsb, Tmem150a, Abcc9, Acmsd, Tlcd2, 4921513D11RIK, Sly, Nsmf, Hsd3b2, Glyctk, Igflr1, Hsd3b3, Cdh13, Tnfaip8l1, Scp2, Cyp7b1, Pyurf, Cyp2u1, Tra2b,
Ercc5, Ifi27, Paox, Hsd17b7, Ncam2, Gpr155, Ptgds, Dexi, 9930111J21Rik2, Cnot8, Rab32, Cbx5, Haao, Epm2aip1, Mindy3, Cfhr4, Gm17132, Mpv17l, C6, Tm7sf2, 0610030E20Rik, Entpd8, Ttyh1, Serpina3c, C8b,
Mims2, Dmxl2, Stard4, Myo1b, P2ry4, Rdh9, Col5a3, Srgap3, Ttc39c, Tst, Gm44578, Hgd, Cyp4a12b, Exph5, Lss, Rdh11, Abtb2, Scyl3, H2bc21, Fdft1, Serpine2, Zdhhc21, Matcap1, Qprt, Gulo,
Gm43498, Ces3b, Pafah2, Sec16b, Aadac, Il18, Ihh, Cmah, Sec14l2, Arg1, Gapdhrt, Izumo4, Adh4, Susd4, Ces4a, N4bp2, Bmal1, Ass1, Aox3, Gm43960, Hao1, Mup21, Nxpe2, Hsd17b10, Mug2,
Acss2, Nsdhl, Mylk, Idi1-ps1, Arhgef19, Nags, Ebp, Fabp2, Srd5a1, Lnx2, Tat, Scap, Pltp, Nat10, Sec14l4, Gm4956, Obp2a, Proser2, Ropn1l, Dpy19l3, Alas2, Pdik1l, Cyp4f14, Acsl4, Aspdh,
Gm38149, Dbi, Lama3, Gm37102, Arhgef9, Iah1, Gm21064, Ahctf1, Zfand4, Dnm1l, Aldh1l1, Hectd2, Brd3, Utp14b, Prodh2, Neb, Clcn2, BC005561, Slco1a1, Dnajc22, Kyat1, Nt5dc3, Dct, Abcb11, Selenbp2,
Psen2, Elovl3, Gm42785, Palld, Nat8f1, Slc30a10, Lsm6, Rmdn2, Abca2, Slc6a12, C8g, Capn10, Serpina3k, Cntrl, Myo6, Pcyt2, Nkx2-6, Ugt1a5, Prpf6, Gstm6, Pxmp2, Gtf3c4, Adgrf1, Dmgdh, Cdh1,
C9, Ivd, Hmgcs1, Cluh, Sesn3, Ghr, Sucnr1, Cspg5, Ogfrl1, Inpp5f, Fmn1, BC029214, Pmvk, Arhgef37, Ipo8, Ccl28, F11, Cib1, Elovl2, Fastkd1, Dbt, Cps1, Hpd, Aldoc, Neto2,
Serpina1e, Dicer1, Sqle, Aadat, Zfp141, H2-Q1, Cyp4a12a, Tmem25, Cyp27a1, Slc22a28, Cstf3, Mmut, Ppp1r10, Ccdc25, Grk5, Slc25a15, Impg2, Spc24, Top1, Vps13b, Ripor2, Hsd3b5, Elp4, Fah, Cyp2c70,
Fam25a, Smc5, Helz2, Ccs, Asl, Rgn, Carmil1, Ola1, Gstz1, Leo1, Acat2, Adh6-ps1, Slc19a2, Gm43540, Dcph1, Itih5, Tirap, Dapk1, Idi1, S1pr1, Fgfr2, Albfm1, Igf1, Erc1, Mup7

Study: GSE119953
